Set: U-74389F
Species: Homo sapiens
Database: Enrichr library LINCS L1000 Chem Pert Consensus Sigs
Set type: genes differentially expressed after treatment with a drug or compound
Resource: https://maayanlab.cloud/sigcom-lincs/#/Download

Up-regulated or higher (248):
G0S2, IL1R1, HMGCS1, LTBP1, CAMP, GULP1, MAFB, TPSAB1, HEBP2, CHST15, CYP4F3, IRS2, ZNF217, CDKN1B, PSAP, ADIRF, ANPEP, COL15A1, PLIN2, CD52, SLC7A7, IGF2BP3, TPD52L1, PPP1R3C, CYP51A1,
MSMO1, PLSCR3, EMP3, FXYD2, RDX, PDLIM4, GPX4, TM4SF4, SCUBE2, CHEK1, DCLK1, RNF128, SCD, COBL, ANXA5, ADGRG2, CRYBG1, GPC3, COL14A1, FADS1, COLEC12, CLEC3B, TMEM248, PDK3, NPTX2,
C5AR1, TIMM17B, ARHGAP6, SLC35E2B, TBC1D9, CHPT1, ARPP19, NRP1, PPP1R1A, GAS7, CCNG2, TAF15, NCK2, AQP1, IL17RB, SCGB2A2, PLA2G12A, DKK1, FADS2, TM4SF1, TSPYL5, POLR2J, HMOX1, SRPX, SNX10,
GLUL, TACSTD2, RNF103, ZNF589, KRT15, FGF13, AHSG, CPVL, ALDH1A1, TNC, RAD23B, NOTCH2NLA, RPS4Y1, KRT19, MGAM, VTCN1, SIDT2, TMT1A, GATM, NBPF10, SERPINA1, FGB, HTATIP2, CAST, SFRP1,
NRGN, FASN, PDZK1, TXNIP, SIK3, APOB, S100A12, VCAN, RBM47, CRIP1, RXRA, PLBD1, MYBPC1, INSIG1, IGFBP1, ALOX5, PCSK5, FDFT1, MRPS2, CAPN2, AHNAK, FKBP5, FGFR3, NETO2, ATXN7L3B,
QPCT, CD99, HACD3, CST3, DBI, PRR15L, TMSB15A, PPP3CA, TPSB2, ZFP36L2, PERP, UBE2E3, TFPI, MKNK2, TCTN1, FGR, PRKCB, NCOA1, LTF, ACTA1, PSMD2, DHCR7, FXR1, ADIPOQ, FST,
NPY1R, ADM, CYB5R2, CAV1, APOA1, FGG, CD93, CES1, AREG, SC5D, SCGB1D2, SH3BGRL3, TYRP1, EPCAM, FABP7, LBP, ZFP36L1, PDK4, NDN, PCSK6, MAP4K4, RBP4, NHERF1, CEBPD, HILPDA,
SLC3A1, RMND5A, UCHL1, STK26, NAMPT, CDH1, MT1M, COCH, ASPH, NOTCH2, LEF1, ATP2B1, ALB, CAMK2N1, APOC3, ADD3, SPON2, APOH, CFD, ME2, HP, S100A10, F5, ZMYND8, FBLN1,
SERF2, PLIN1, ARHGAP29, BEX4, NTS, CACNA1D, FCN1, CKAP4, UGT2B4, CHMP4A, FAM111A, DHCR24, ACAT2, RELN, AGTR1, AQP9, STC2, GUCY1A1, SERPINA3, PPL, GPM6B, LPAR1, TF, ADH1B, ABCC5,
DDIT4, COL4A3, AZGP1, PCDH9, NUDC, ATP1A2, NFATC3, MME, CAMKK2, MYO5C, APOD, STEAP1, TTN, ECHDC3, GC, HMG20B, UGT2B28, METTL9, GAS2, TECR, APOA2, MMD, F13A1

Down-regulated or lower (243):
TNFSF4, CXCL11, TXNDC9, MSLN, CORO1A, CYP1A1, SEL1L3, RGS1, LTBP2, ASCL1, PPA1, SPRY4, BCL3, CD55, TIGAR, HSPA12A, THBS1, CCR5, LAMP5, SOCS1, RPS6KA1, CCL20, IFI44L, SMYD2, GBF1,
RSAD2, LAMP3, ADORA2B, RGS5, TPM4, RTN2, MECOM, SSBP3, CCT2, KLK10, FLT3, CXCL9, XYLT1, CD2, GATA6, C1QA, POLG2, RGS16, L1CAM, PDLIM7, IFI6, FOLR1, IDO1, PRKCA, PDZK1IP1,
FGF9, ZYX, GNE, MUC5B, GBP1, SPON1, PLAC8, PPP1R15A, STAC, PRKCQ, OSBPL10, PCBP4, COG7, EPHB2, HLA-F, TNFRSF17, DOCK10, IL2RB, LAPTM4B, DPYSL3, SMYD3, IL6, CCNB1, JAG1, TARBP1,
CEACAM5, SHROOM2, CXCL13, TOX, DRAM1, ABHD14A, TMPRSS4, FUT8, NKG7, STK38L, CEMIP, TM9SF3, ATP5F1C, JCHAIN, PLEK2, TRIM16, PTCH1, RELB, JUN, GZMB, CDC25B, PRL, BASP1, CST7, CD74,
CXCL3, MMP12, MEIS1, CCL11, ZC3H12A, ATP6V1D, IL7, RCAN1, AMIGO2, SUSD4, DST, HERC6, HSPA8, CXCL1, LGALS3BP, TXN, IFI27, SMAD7, COPS7A, TLR4, LGALS4, TPM2, HLA-B, PPP2R5E, TBX2,
TCTA, FEZ1, MXRA7, JUNB, SCNN1A, IFIT1, GPD1L, KRT13, POU2AF1, RGS4, ADAM19, TMEM14A, UNC13B, COL16A1, BIK, FERMT1, PLAT, CD38, JMJD6, PIK3CA, EFNB2, XAF1, WT1, AOC1, GZMK,
GALNT10, HERC5, IL18, MMP10, KIT, CXCL2, CD70, CDH6, STK17A, KLK11, OPTN, ADCY9, ENPP2, SULF1, SRGN, WDR7, XCL1, CXCL10, NFIL3, RTP4, SLPI, GZMA, STAR, NR4A2, TENT5A,
DUOX2, TARP, LAPTM5, SLC7A5, MSX1, SLAMF7, ALOX5AP, RNF19B, NUAK1, TNFSF10, SNX11, CEACAM7, IFITM1, ISG15, FOXF1, OASL, TGM2, ZFHX3, ST6GALNAC5, IL11, PFKP, CCL5, CALR, CD3D, TRIB2,
VCAM1, SFRP4, IFI44, CREB3L1, AGRN, CD53, VLDLR, MAFF, LSM1, PI3, HNMT, CTSL, ADAMDEC1, CLTB, COL7A1, TMOD1, TRIM22, ACSL5, TNFAIP3, OAS2, IFITM3, MAB21L2, PIGR, LCN2, FOSB,
EPYC, HLA-DQA1, CDC42BPB, MUC4, GEM, LIMA1, SPIB, DIPK1A, RFTN1, CNN1, BPIFA1, CCL4, RIMBP2, MUC16, SHB, GREM1, PALLD, KRT6A
